Gene list: CPC005 MCF7 6H-fgin-1-27-10.0
Species: Homo sapiens
Database: Enrichr library LINCS L1000 Chem Pert
Set type: genes differentially expressed after treatment with a drug or compound
Resource: https://clue.io/

Up-regulated or higher (23):
- ALPK1 (alpha kinase 1)
- CRBN (cereblon)
- CEP68 (centrosomal protein 68)
- SNHG20 (small nucleolar RNA host gene 20)
- NTRK2 (neurotrophic receptor tyrosine kinase 2)
- CLU (clusterin)
- ENSA (endosulfine alpha)
- ZWINT (ZW10 interacting kinetochore protein)
- IGHA1 (immunoglobulin heavy constant alpha 1)
- CALM1 (calmodulin 1)
- CLIP1 (CAP-Gly domain containing linker protein 1)
- KPNB1 (karyopherin subunit beta 1)
- GIT2 (GIT ArfGAP 2)
- CLCNKB (chloride voltage-gated channel Kb)
- CLDN7 (claudin 7)
- PRR5 (proline rich 5)
- BCR (BCR activator of RhoGEF and GTPase)
- ZNF10 (zinc finger protein 10)
- PATJ (PATJ crumbs cell polarity complex component)
- COL10A1 (collagen type X alpha 1 chain)
- PUF60 (poly(U) binding splicing factor 60)
- ATP6V0E1 (ATPase H+ transporting V0 subunit e1)
- MIA2 (MIA SH3 domain ER export factor 2)

Down-regulated or lower (16):
AAMP ADAM12 ADAMTS2 ADH1B AHCYL2 ATP6V0A1 ATP6V0E1 BHMT2 EVPL NAXD NOTCH1 NR4A3 NRCAM NUS1P3 RECK TP53BP1
